Silenced gene: ZNF626
Species: Homo sapiens
Database: CM4AI KOLF21J CRISPRi Gene Perturbation Atlas, Harmonizome

Up-regulated genes (228):
ABCA6, ACSM1, ACTG2, ADAM12, ADAP1, AGXT2, ALAS2, ALOX15, ALOX15B, ANXA10, AQP8, ART1, ASB9, ATOH7, ATP13A4, AZI2, B4GALNT2, BAD, BARX1, BDKRB1, BHLHA9, BRCC3, C12orf75, C22orf42, C4BPA,
C7orf33, C7orf57, C8orf74, CALHM2, CALML6, CASQ2, CBX8, CCDC27, CD6, CD8A, CDCA2, CELA1, CFAP141, CFAP61, CFAP74, CFP, CHODL, CHST5, CNFN, COL15A1, COX7B2, CRYGN, CSDC2, CSF3R, CSTL1,
CXCR5, CXorf65, CYP26A1, CYTH2, DEFB109B, DEPP1, DMRTB1, DNAH8, DNAJB13, DSG1, DYNAP, EGR2, EID2B, EIF2S3B, ERVFRD-1, FCN3, FGL2, FMOD, FNDC8, FOLR1, FOXA2, FOXP3, FSD1, GAD2, GATA5,
GMNC, GOLGA7B, GOLGA8R, GPHB5, GRP, H2BC3, H2BK1, H3-7, HCN2, HEBP2, HNF4A, HPN, ICE2, IDI2, IGF1, IKZF5, IL17D, IL27, IL2RA, IL2RB, IL31RA, IL36R, IL40, IL5, IMPG1,
INTS5, ISLR2, ITK, KCNN4, KCNT1, KLK7, LRRC26, LRRN4, MAB21L3, MAGI3, MARCHF10, MGAM2, MGAT1, MRPS12, MRPS27, MT1A, MT3, MUSTN1, MYBL2, MYH7B, MYL4, MYOCOS, NDUFS6, NEK11, NEUROD1,
NEUROD4, NIPAL4, NMT2, NPIPA9, NYX, OR10A2, OR2A25, OR2AJ1, OR2J3, OR2T8, OR52N2, OR5A1, OR7D2, ORM1, OTUD6A, P2RX3, PADI4, PCBP2, PCDHA1, PDGFA, PDIA2, PFKFB1, PGBD5, PGR, PHOSPHO1,
PHOX2A, PIK3C2G, PIRT, PLA1A, PLA2G2C, PLAC8, PNPLA1, PODNL1, POLH, PPEF2, PPP2R2D, PRKD1, PRR18, PRSS8, PSKH2, PTGER4, PVRIG, RBM44, RDH8, RPS13, RPS18, RPS23, SAG, SAP30L, SCARF1,
SCNN1D, SDR16C5, SEMG1, SERINC4, SERPINB8, SHISA8, SLC38A3, SLC5A7, SLC5A9, SLX1B, SMIM31, SMIM45, SP7, SPAAR, SPMIP1, SRRM5, STEAP4, SWAP70, TATDN1, TBX10, TBX22, TEX10, TEX101, TGM3, TMDD1,
TMEM14A, TMEM225B, TMIGD2, TMPRSS7, TPTE, TRAF3IP3, TRAM1L1, TRPC5OS, TSHZ1, TSPAN6, TTLL9, UCN, UFM1, UPK1B, USP50, VSTM1, VSX2, VTA1, VWA3B, XCL1, XPNPEP2, YIPF7, ZBTB11, ZC3H4, ZFP57,
ZNF233, ZNF605, ZP1
